LJP006 HME1 3H-AT-7519-0.12
Homo sapiens, Enrichr library LINCS L1000 Chem Pert

Set type: genes differentially expressed after treatment with a drug or compound
Resource: https://clue.io/

Up-regulated or higher (78):
- A2M (alpha-2-macroglobulin)
- ABHD2 (abhydrolase domain containing 2, acylglycerol lipase)
- ADA2 (adenosine deaminase 2)
- AIF1 (allograft inflammatory factor 1)
- ANXA11 (annexin A11)
- ARHGDIB (Rho GDP dissociation inhibitor beta)
- ATP6AP1 (ATPase H+ transporting accessory protein 1)
- BCAT1 (branched chain amino acid transaminase 1)
- BEX1 (brain expressed X-linked 1)
- BHLHE40 (basic helix-loop-helix family member e40)
- C1orf115 (chromosome 1 open reading frame 115)
- CAP2 (cyclase associated actin cytoskeleton regulatory protein 2)
- CD93 (CD93 molecule)
- CETN3 (centrin 3)
- CFB (complement factor B)
- CHEK2 (checkpoint kinase 2)
- CLGN (calmegin)
- CPM (carboxypeptidase M)
- CTSC (cathepsin C)
- ECM1 (extracellular matrix protein 1)
- EGR1 (early growth response 1)
- ESR1 (estrogen receptor 1)
- FOSL1 (FOS like 1, AP-1 transcription factor subunit)
- FUCA1 (alpha-L-fucosidase 1)
- GBA1LP (glucosylceramidase beta 1 like, pseudogene)
- GLG1 (golgi glycoprotein 1)
- GM2A (ganglioside GM2 activator)
- GPX3 (glutathione peroxidase 3)
- GUSBP3 (GUSB pseudogene 3)
- H1-0 (H1.0 linker histone)
- HLA-DQA1 (major histocompatibility complex, class II, DQ alpha 1)
- HMGN5 (high mobility group nucleosome binding domain 5)
- IFIT1 (interferon induced protein with tetratricopeptide repeats 1)
- IGFBP2 (insulin like growth factor binding protein 2)
- INTS3 (integrator complex subunit 3)
- ISG15 (ISG15 ubiquitin like modifier)
- LAP3 (leucine aminopeptidase 3)
- LAPTM4B (lysosomal protein transmembrane 4 beta)
- LGALS3BP (galectin 3 binding protein)
- LPL (lipoprotein lipase)
- MYO5C (myosin VC)
- MYOF (myoferlin)
- NDFIP1 (Nedd4 family interacting protein 1)
- NMU (neuromedin U)
- NPDC1 (neural proliferation, differentiation and control 1)
- PAPSS1 (3'-phosphoadenosine 5'-phosphosulfate synthase 1)
- PBLD (phenazine biosynthesis like protein domain containing)
- PECAM1 (platelet and endothelial cell adhesion molecule 1)
- PLBD1 (phospholipase B domain containing 1)
- PLVAP (plasmalemma vesicle associated protein)
- PPT1 (palmitoyl-protein thioesterase 1)
- PRKCI (protein kinase C iota)
- PRSS21 (serine protease 21)
- PSPH (phosphoserine phosphatase)
- QDPR (quinoid dihydropteridine reductase)
- RAB13 (RAB13, member RAS oncogene family)
- RGS5 (regulator of G protein signaling 5)
- SCD (stearoyl-CoA desaturase)
- SCG2 (secretogranin II)
- SERPING1 (serpin family G member 1)
- SEZ6L2 (seizure related 6 homolog like 2)
- SNX10 (sorting nexin 10)
- SORT1 (sortilin 1)
- SST (somatostatin)
- ST6GALNAC5 (ST6 N-acetylgalactosaminide alpha-2,6-sialyltransferase 5)
- SULT1C2 (sulfotransferase family 1C member 2)
- TARBP1 (tRNA guanosine 2 -O-methyltransferase TARBP1)
- TICAM1 (TIR domain containing adaptor molecule 1)
- TMEM106C (transmembrane protein 106C)
- TMEM158 (transmembrane protein 158)
- TNFSF10 (TNF superfamily member 10)
- TPD52 (tumor protein D52)
- UQCR10 (ubiquinol-cytochrome c reductase, complex III subunit X)
- VWF (von Willebrand factor)
- WASF1 (WASP family member 1)
- ZKSCAN1 (zinc finger with KRAB and SCAN domains 1)
- ZMAT3 (zinc finger matrin-type 3)
- ZNF91 (zinc finger protein 91)

Down-regulated or lower (122):
- ABL1 (ABL proto-oncogene 1, non-receptor tyrosine kinase)
- ADO (2-aminoethanethiol dioxygenase)
- AKAP12 (A-kinase anchoring protein 12)
- ARID5B (AT-rich interaction domain 5B)
- ARL4C (ARF like GTPase 4C)
- AURKA (aurora kinase A)
- BHLHE41 (basic helix-loop-helix family member e41)
- BTG1 (BTG anti-proliferation factor 1)
- CBLB (Cbl proto-oncogene B)
- CCNF (cyclin F)
- CDC25A (cell division cycle 25A)
- CDC42EP4 (CDC42 effector protein 4)
- CDCA4 (cell division cycle associated 4)
- CDK5R1 (cyclin dependent kinase 5 regulatory subunit 1)
- CDKN1B (cyclin dependent kinase inhibitor 1B)
- CEBPB (CCAAT enhancer binding protein beta)
- CEBPD (CCAAT enhancer binding protein delta)
- CGRRF1 (cell growth regulator with ring finger domain 1)
- CHST2 (carbohydrate sulfotransferase 2)
- CLIC3 (CLIC family member 3)
- COL16A1 (collagen type XVI alpha 1 chain)
- COL5A1 (collagen type V alpha 1 chain)
- CRIP1 (cysteine rich protein 1)
- CSGALNACT1 (chondroitin sulfate N-acetylgalactosaminyltransferase 1)
- CSNK1D (casein kinase 1 delta)
- CSNK1E (casein kinase 1 epsilon)
- CXCL13 (C-X-C motif chemokine ligand 13)
- CXCL2 (C-X-C motif chemokine ligand 2)
- DCN (decorin)
- DDIT4 (DNA damage inducible transcript 4)
- DNAJB1 (DnaJ heat shock protein family (Hsp40) member B1)
- DOCK10 (dedicator of cytokinesis 10)
- DYRK2 (dual specificity tyrosine phosphorylation regulated kinase 2)
- EFHD2 (EF-hand domain family member D2)
- EHD1 (EH domain containing 1)
- EIF5 (eukaryotic translation initiation factor 5)
- FEM1B (fem-1 homolog B)
- FOXO1 (forkhead box O1)
- FZD10 (frizzled class receptor 10)
- FZD7 (frizzled class receptor 7)
- GAS1 (growth arrest specific 1)
- GATA3 (GATA binding protein 3)
- GCH1 (GTP cyclohydrolase 1)
- GFPT2 (glutamine--fructose-6-phosphate transaminase 2)
- GSPT2 (G1 to S phase transition 2)
- GZMB (granzyme B)
- H2AX (H2A.X variant histone)
- HAS2 (hyaluronan synthase 2)
- HMGA2 (high mobility group AT-hook 2)
- HMOX1 (heme oxygenase 1)
- HOPX (HOP homeobox)
- HOXA5 (homeobox A5)
- HSPH1 (heat shock protein family H (Hsp110) member 1)
- ICAM1 (intercellular adhesion molecule 1)
- IER5 (immediate early response 5)
- IRF4 (interferon regulatory factor 4)
- ISG20 (interferon stimulated exonuclease gene 20)
- JADE2 (jade family PHD finger 2)
- JMJD6 (jumonji domain containing 6, arginine demethylase and lysine hydroxylase)
- KLF2 (KLF transcription factor 2)
- KLF4 (KLF transcription factor 4)
- KRT14 (keratin 14)
- KYNU (kynureninase)
- LTF (lactotransferrin)
- LY6D (lymphocyte antigen 6 family member D)
- LYPD3 (LY6/PLAUR domain containing 3)
- MARCKS (myristoylated alanine rich protein kinase C substrate)
- MAT2A (methionine adenosyltransferase 2A)
- MBNL2 (muscleblind like splicing regulator 2)
- MIR22HG (MIR22 host gene)
- MKNK2 (MAPK interacting serine/threonine kinase 2)
- MME (membrane metalloendopeptidase)
- MMP12 (matrix metallopeptidase 12)
- NAMPT (nicotinamide phosphoribosyltransferase)
- NAV2 (neuron navigator 2)
- NFIL3 (nuclear factor, interleukin 3 regulated)
- NNMT (nicotinamide N-methyltransferase)
- NOTCH2NLA (notch 2 N-terminal like A)
- NRIP1 (nuclear receptor interacting protein 1)
- PCDH9 (protocadherin 9)
- PDGFA (platelet derived growth factor subunit A)
- PFKP (phosphofructokinase, platelet)
- POSTN (periostin)
- PPIF (peptidylprolyl isomerase F)
- PSMD11 (proteasome 26S subunit, non-ATPase 11)
- RARRES1 (retinoic acid receptor responder 1)
- RELB (RELB proto-oncogene, NF-kB subunit)
- RGS2 (regulator of G protein signaling 2)
- RPP38 (ribonuclease P/MRP subunit p38)
- RUNX3 (RUNX family transcription factor 3)
- RXRA (retinoid X receptor alpha)
- S100A7 (S100 calcium binding protein A7)
- S100A8 (S100 calcium binding protein A8)
- SCGB2A2 (secretoglobin family 2A member 2)
- SERTAD2 (SERTA domain containing 2)
- SGK1 (serum/glucocorticoid regulated kinase 1)
- SLC30A1 (solute carrier family 30 member 1)
- SLC38A2 (solute carrier family 38 member 2)
- SLC5A3 (solute carrier family 5 member 3)
- SLC7A1 (solute carrier family 7 member 1)
- SOX4 (SRY-box transcription factor 4)
- SPP1 (secreted phosphoprotein 1)
- SRGN (serglycin)
- SRSF2 (serine and arginine rich splicing factor 2)
- SULF1 (sulfatase 1)
- SUV39H1 (SUV39H1 histone lysine methyltransferase)
- TCF4 (transcription factor 4)
- TFF3 (trefoil factor 3)
- TGFBR3 (transforming growth factor beta receptor 3)
- THAP11 (THAP domain containing 11)
- TNPO1 (transportin 1)
- TRIM29 (tripartite motif containing 29)
- TSC22D3 (TSC22 domain family member 3)
- TSKU (tsukushi, small leucine rich proteoglycan)
- VCAM1 (vascular cell adhesion molecule 1)
- WEE1 (WEE1 G2 checkpoint kinase)
- YKT6 (YKT6 vesicular SNARE protein)
- ZBTB16 (zinc finger and BTB domain containing 16)
- ZEB2 (zinc finger E-box binding homeobox 2)
- ZFP36 (ZFP36 zinc finger CCCH-type)
- ZFP36L2 (ZFP36 like 2 zinc finger CCCH-type)
- ZMIZ1 (zinc finger MIZ-type containing 1)
